Organism: Homo sapiens
Source: Enrichr library L1000 Kinase and GPCR Perturbations
Set type: genes differentially expressed after knockdown, knockout, mutation or overexpression of the named gene
Resource: https://clue.io/

Up-regulated or higher (300):
EXOC7, B4GALT1, TK2, RPL36AL, RFX3, GPR25, GRIK2, AGBL3, SOX1, RPS19, RLBP1, GNPTAB, PLCE1, CCIN, RPLP0, SLC8B1, RAVER2, NMRK2, OR7E19P, CROCCP3, PDE6C, SPTBN5, EEF1G, ERC2, DELE1,
BTC, TUBD1, HTR4, PIN1P1, CALM2, ELOA2, ADRA1A, MINDY1, THAP9, SMIM2, TAAR3P, RECQL5, SMAD4, RAB8A, L3MBTL1, VENTXP1, ADAMTS20, NPFFR1, CAPN5, NSUN7, LPCAT4, ADGB, CRACDL, KERA, GRIA4,
GMPPB, RPS24, ATP1B4, TOP3B, LAD1, IARS2, MLNR, UBA52, PPARD, MGC4859, NPPB, GRID2, EXOSC1, KCNK7, TRMT61B, PCDH11Y, RFPL1, TRPC1, CPEB3, SLC25A6, SLC15A3, CPTP, PTH, ZNF208, LZTS1,
ARHGEF10L, LINC02249, TACR1, ZNF81, LRTM1, ANKRD36BP2, HIC1, OR7C1, RPL13A, RPS18, PKM, RPL30, CABP2, TESK1, RPS3A, VDAC1, OR11A1, CDY1, PLEKHG3, ABCB8, RPS23, IDH1, GCNT4, RPS4Y1, KIF24,
ZNF440, RPL7A, CCL23, USP22, RTCA, KANSL1L, RPL19, GUCY2D, ZNF358, ATP2B3, PRDM5, CSNK1D, TMEM51, RAB40AL, DOT1L, GAPDH, FGF4, TNFSF12, LOC1720, IFNA8, FAM13C, LRRC20, ATPAF2, CHN1, CYSLTR1,
TRIM9, GJA9, ZNF471, TTC23, NTRK3, MLYCD, ZNF613, LRAT, PRR15L, PRDM10, IGFLR1, MORC1, SLC6A2, TMEM144, RPL39, H4C13, RPS29, RPS3, RPS16, RPL21, SGSM3, EPB41L4A, TMOD2, ALDOA, TNP2,
TTC22, RBM34, NEUROG3, CFAP43, ZNF355P, HSD3B1, EPHX3, ZFP37, CFAP46, UBC, NPHP1, SCN11A, EPB41L1, RPL6, EEF1B2, H3-4, BAIAP2, SP3P, MINAR1, IGLV6-57, RPL29, MT1X, MYBPH, CFL1, ZNF214,
EPHA1, IBTK, NRIP2, EEF1A1, RNF167, PDE4A, PLSCR2, OR2W1, ZNF749, KAZN, PCDH11X, ZNF835, TIGD6, NME1, PCDHA9, APBB2, LCOR, ATP8B3, RPL9, MMP27, TUBA1C, B3GALT4, BMP3, UBE2C, DCLK2,
HS3ST1, NPAS3, LILRA3, CCDC121, TTLL5, RHOBTB2, H4C7, SLC5A4, OR7A17, GPR157, CMA1, BPNT1, PSORS1C1, DCC, CPLANE1, ACOT11, STK38, JPH2, VPS53, ARHGEF10, KITLG, ACTG1, QTGAL, MROH9, CCDC134,
H2AC4, OPRD1, TAS2R7, RPL36A, PAPOLB, RPS27, RPL41, LAMB4, BTNL2, SOX30, PTPRB, NOX3, MYOG, KIAA0408, CXXC1, IGSF9B, MUSK, HS3ST3B1, TUBA1B, FLJ21369, RUNX1T1, DHX34, AKAP6, ZNF362, PCDHB8,
TPT1, SFSWAP, KCNC2, PVT1, RPS10, RPSA, RPL37, ZBTB3, A4GNT, NR2E3, IL12B, CACNG2, IL19, RAB40A, TEX13A, RPL24, ANKRD53, LYN, RPS13, RPL34, PLCL2, CCKAR, CARD14, FOXD2, PPIAL4A,
AKAP13, LINC00588, H3C12, TBX1, UBE3A, RAPSN, CCDC82, BEAN1, TMSB10, RAPGEF3, MYF5, CCT8L2, SACK1E, FOXL1, RPS12, FGFR2, RAP2B, FSCN2, ACTR5, RPL23A, ZSWIM8, GRAP, VWA7, RPS15A, VHL

Down-regulated or lower (300):
BFSP1 OR2B2 TPSG1 FN3K KCNQ3 PREX2 AKAP3 SCNN1G CYP2U1 OR2H1 HOXC8 POLR2D PHF8 PCDHA2 AURKC DNM1L AMELY TSPY1 PHAF1 PAPPA2 ELSPBP1 CDX1 ZC3H7B ILF3 SAG
KLHL26 SLC5A7 SBNO1 ZNF384 NUP188 TACR3 CST8 ATF7 TMCO1 TMSB4Y GLE1 PMS2P3 FBXO22 PDK3 CSNK2A1 ODAD2 KRT76 ELK4 SLC22A14 CDON ATG10 MAGEA10 MKLN1 RPL27 MASP1
EMILIN2 SIRT5 ABCG4 ZNF235 PDE7B LOC100272228 CEACAM21 IFNA4 FBXW10B GSN-AS1 GDF9 NFKBIB ELP6 EGR4 PMFBP1 OR1F2P AOC2 LOC100130741 NOS1 MOGAT2 ZNF79 TAS2R4 MAD2L1BP PEX5 SIGLEC7
EDDM3B MUC8 SCAND2P MGAT5 SNX29 FSHR LPAL2 TFDP3 IMPG2 PRR34 GABRG3 TUB MTNR1A CD84 POFUT1 HGC6.3 KCNC3 PEX5L CT55 RPS6KA6 LOC51145 CHRNE LINC00328 AMBN FLJ11292
OR2F1 CCNB2 IL22 CYP2D6 INSRR TCP10L ZNF280B GFRA3 GIP UTP18 NUP214 CCDC57 INO80D KLHL35 PRRG3 GTPBP1 OR7C2 E2F1 CIB2 PSG11 GRK6 LOC79015 ZNF134 TRPC3 HP
ABT1 CLDN15 OR10H3 DCAKD BRS3 IL17A NR6A1 LOC100507619 RPS4X ROS1 TAS2R14 PCDHB1 TRIM46 CABP5 GPX5 H2BC12 CR1 DEFB126 BTN2A3P RUNX2 ENOX1 ZSCAN2 TAS2R13 NR1I2 CBL
AFF4 DRD2 ZNF586 AFF2 ALOXE3 ING1 NEUROD4 HCG4B MKRN3 SMG6 RASGRF1 ASB6 CASK LINC00652 CAMSAP1 KRTAP5-9 KRT9 METTL5 YY2 MS4A5 ONECUT1 POM121L2 ZFY ZNF614 IFNA6
ADAM18 NXF2 GJA8 CYP3A4 CDX4 CASR EXOSC2 ZNF460 SLC25A30 MAGEB4 LOC400084 CNGB3 KCNA4 RHO HAT1 CFAP74 CUL3 GEMIN7 RDH8 ZNF8 CNDP2 HTR7P1 USP49 OTC HTR5A
AKAP8L ZNF701 NSD3 RPS14 SPINT3 ZNF350 FGF23 DUSP22 XIAP ADAM20 POM121 WNT2B KPNA1 ACTB CLCN5 HNRNPR MIA2 CYP2R1 COLEC10 TRMT9B CDKN2D SCN10A MKRN2 EMC1 POU3F3
OCLM GNRHR GARNL3 LMTK2 KCNJ5 RIF1 FMO6P MATN1 ESPN ELAC1 EEF1AKMT2 GRIN2B GPR50 ADGRV1 CHRM5 IL21 CHST5 DNAH2 FGF6 ZNF839 RASSF8 RNF185 IFT54 KIF25 BRD7P3
TXNRD3 TRIP11 PHEX GABRA3 LOC100093698 DCAF4 TAF1 TBX10 KMT2D KLHL25 RNF126P1 POU3F4 MADCAM1 NEUROD6 IRS4 SSX7 HSPA1L LOC644450 ZNF280A NFYA TLL2 YY1 FAM224A SLC9A5 ARHGEF38
SMIM7 STX17 PLAAT2 CRISP1 FAM120C KLHL1 LMO1 PRDM13 SSX3 ULBP1 ST20 FLJ11710 BMP8A ADAM7 HNRNPA2B1 CNTN2 ADAM5 ZNF250 EDDM3A ZNF507 FRMD8 PTENP1 ARSB SLC6A6 OR1E1

Gene list: CASK knockdown 96h PC3
